# MTHFD2

Organism: Homo sapiens
Source: Harmonizome dataset CM4AI KOLF21J CRISPRi Gene Perturbation Atlas
Set type: gene perturbation
Association: gene-gene perturbation associations by differential expression of gene A following perturbation of gene B
Measurement: gene expression by RNA-seq

methylenetetrahydrofolate dehydrogenase (NADP+ dependent) 2, methenyltetrahydrofolate cyclohydrolase. This gene encodes a nuclear-encoded mitochondrial bifunctional enzyme with methylenetetrahydrofolate dehydrogenase and methenyltetrahydrofolate cyclohydrolase activities. The enzyme functions as a homodimer and is unique in its absolute requirement for magnesium and inorganic phosphate. Formation of the enzyme-magnesium complex allows binding of NAD. Alternative splicing results in two different transcripts, one protein-coding and the other not protein-coding. This gene has a pseudogene on chromosome 7. [provided by RefSeq, Mar 2009] (NCBI Entrez Gene Database, 10797)

Increased expression (242):
NR1H4, PEAR1, CXorf65, UCP3, MUC5B, PAX4, PGAP2, TRPV3, F7, B3GALT2, GNAT2, RASSF10, CCNB3, MAP3K7CL, GPR55, ACTG2, SERPINA12, ASPDH, CABP4, EPPIN, ZNF467, TM4SF1, TM4SF20, RPL3L, TMEM71,
KRTAP5-2, PMCH, FGF7, COL25A1, SOST, OXER1, SERPINC1, C17orf75, ANGPTL3, ANGPTL6, PNLDC1, ITIH2, PSCA, DPPA3, C8orf74, COL15A1, NPIPA8, MYO16, CLEC14A, HMX3, CHRNB2, MAS1, TRAF3IP3, CIMIP4, ALDOB,
C3AR1, PROP1, HTRA4, TMPRSS7, TMPRSS3, OR1C1, DRC5, GATA5, MLANA, GNGT2, H3-5, NOTCH2NLB, H4C12, AKAIN1, LHFPL7, CPHXL, ENTREP2, TRARG1, CLXN, TMEM271, HTD2, ASIC4, NPIPB8, EDAR, LTBP2,
IL12RB1, ERAS, FPR3, FPR2, HBA2, GJA9, FOLR1, RASL10A, ESM1, SLC22A25, ADIG, PGLYRP2, BARX1, CREB3L3, KCNT1, KLRF2, AWAT2, NHLRC1, GOLGA7B, TMEM236, NOTO, PGM5, NPHS2, OR56A3, OXGR1,
ARHGAP20, ABCG8, GAL3ST2, LRRC15, ZC3H11D, SERPINI2, VSTM1, PYHIN1, ESAM, ITGB2, COL9A2, NT5DC4, SUPT20HL1, C18orf63, LCNL1, GABRR1, SERINC4, NPFFR1, ODF1, PCDHGA2, KLHL41, FAM163A, CDHR4, NOX3, CYP26B1,
PCDHA11, SLC6A13, AQP3, EFCAB3, DMRT1, SOSTDC1, ABCA12, SLITRK1, CYP3A43, MT1A, RNF222, GREM1, PPY, CASQ1, TGM4, MAGEA10, ALLC, SRD5A2, FCER1A, LRRC24, CARNS1, KRT39, ALOX15B, IDI2, CLCNKA,
PTGDR, CYP2D6, GPR150, KCNA5, PSORS1C1, PPP1R3G, AMER2, DCAF8L2, COL12A1, SLC5A8, ASTN1, RGPD5, RHBDL1, ENO2, IKZF3, SLC30A9, GATM, SLC16A12, NQO2, CRB3, CPNE4, SLC23A2, LRGUK, ST8SIA3, CARMIL3,
EEF2, CCR5AS, ERICH6B, PABIR1, CEP85, SCARF2, CELF1, ITGB8, RAP1GAP2, MATN1, BRWD3, SYT13, KANSL1L, CTSZ, ZNF717, JAGN1, DIPK1A, GNAO1, PLA2G5, RAMP3, IGIP, SDCCAG8, PGP, ATP11A, C4orf51,
SGF29, SBF2, RHOB, TEX261, ZBED5, MAFF, DNAAF9, SMAD4, RFT1, IFI16, ARHGAP40, NKPD1, ZEB2, ADAMTS7, PLEKHA3, BAHCC1, CYP2F1, TUBA8, CC2D2B, TMEM200C, DNMBP, C1orf115, XKR9, IFT43, CABYR,
ETV3, DPY30, ACVR2A, ATP5MG, RASAL2, SOD1, MGA, TADA1, RUFY3, SPTY2D1, TM9SF1, SORBS1, GPRIN2, FIZ1, PARP2, PLAC8, PSMD12

Decreased expression (106):
SHD FZD4 SP140 BAIAP3 EBF4 SMIM47 C1QTNF1 MYOT GSC RAD51AP2 CAPN11 PVRIG SPDYE6 S100A1 ECHDC1 XPO5 ASB14 AADACL3 TMEM171 NOTUM PROB1 SLC25A45 SV2C MTHFD2 SCNN1D
CISH FMO1 RIBC1 POM121L2 DUSP9 LOC124903233 TTC22 CTXN2 SPATA9 CRTAC1 CSAG3 IQUB P2RX3 PCDHA13 PDF ZNF844 SYNCRIP CD44 WDR88 CXCL14 CAT ITGA3 FAT3 RBMS1 ZNF25
C6orf118 ENDOD1 ALG1L2 RTL8A FPGT ROGDI DPY19L2 F3 MYCT1 MRNIP CDCA4 SPOCD1 USB1 STX6 ZNF121 NMT1 ZNF317 KCNA3 TESK1 ZNF593 BRF1 ADGRB2 TSLIG1 ZCCHC24 JCAD
FBLN5 ZNF774 FUZ CAPZA2 XG UNC5A ARHGEF33 MST1 CNTN5 SLC24A5 MINPP1 ZNF528 RIOX2 DUSP22 NFYA PSMA3 SOX8 SMTN HSF2BP DPPA4 DNAJB6 HAUS2 MGAT2 MAP3K12 IL4R
GNG11 FRMD4B MRS2 CRYZ ZNF589 BTN2A1
